Silenced gene: A1CF
Species: Homo sapiens
Database: CM4AI KOLF21J CRISPRi Gene Perturbation Atlas, Harmonizome

Up-regulated genes (292):
OSR2 GARIN1A IGFL3 COL22A1 SEPTIN12 FOS SHC4 WNT7B SP5 STIP1 TCF23 RAB3C GDF9 CREB3L3 TMEM86B SVOP WFDC9 MBIP C9orf57 DYNLT2B CD226 MCPH1 APOL6 FSAF1 NXT1
OTUD6A KARS1 ZNF233 GUCY1B1 UTS2R ALOX5 RP1 KCNK15 P2RX7 OXGR1 FREY1 PSRC1 ICAM4 HTR4 STMN1 PROZ CCN3 KRT24 AGTR1 OR10A2 RIMKLA PCDHGB5 BFSP2 ZPLD1 ADIG
MLXIP DRG1 VTCN1 MMP13 EEF1D TRDN PTPRC P2RX3 TGM1 ARPC1B PHYHIP CYP2E1 SPEGNB PRR22 MTNR1B PTH TBX20 SLC71A1 PPP1R14C DNAJB7 CSF3R NWD2 TAFA3 OTOP1 KIF19
LRATD2 LGALS2 HSD3B7 SMIM9 CLEC3B SRD5A2 ALDH3A1 RTL9 EFNB1 IDI2 PRRG2 NPIPB8 CENPV STMND1 TMPRSS13 ERVW-1 CPLX4 H4C6 ZNF699 ZP1 C15orf62 HKDC1 TDRD6 WDR1 MOB3B
RNF139 DEFB106B CMPK2 CSMD3 OSTN NBPF10 TRIM50 HTR3C CYP4X1 DDX39A C1QTNF9B C1orf216 LENEP PDCD11 C11orf16 MYOM2 CNPY3 OVCH1 PLIN1 AKNAD1 PECAM1 CD19 SLC36A2 MFAP4 NXNL1
APOC2 ADRA2A CDC20B CSF1R HOPX RAB42 NR1H3 MAZ RBM44 ZNF541 ABCB1 MAGEA6 PARP15 WDR25 MT3 CEACAM7 AKR7A3 SH3YL1 KIF20B MLANA EVPLL PTPN20 OASL DES SELPLG
SH2D6 PTGDR RAB25 RBMX CPAMD8 GNGT2 AKR1C8 LYST GALC HCRTR2 SV2B SOSTDC1 CCKBR F7 PIMREG ZPBP LTBP2 PSCA AMER2 CCR8 CIITA MSC CYP2F1 CLNK GRM1
MRC1 MAP7D3 ZAR1L KLK7 LIPN CHTF8 C5orf52 TEKT2 GZMM OSCAR CIMAP1D KLHDC1 KLRF2 MUC19 NKX2-5 CDS2 GABRR1 PDXK ABCC4 NOP53 DEGS2 HSPA1L CORO6 LRRC55 SHC2
EZR PAX2 TMEM233 CD8B PASD1 P2RY4 MUC22 CPA4 LIPF TTLL8 TRPC5OS C2orf78 LRRC56 CALCA MTAP HMGB3 KIF2B RPL3 ARPC3 FXYD2 SOAT2 COL9A2 TUBGCP2 SELENOT HK3
CEBPE TMEM8B GBP2 MGAT4D GGN SAMD15 TBCD IL1RAP MYL10 CERKL MUC6 C9 ZNF107 KLK1 ACOT1 ADAD2 VKORC1L1 ADAM2 DRD4 OR1L8 IL33 TMEM236 DNTT LPAR5 VWA3A
CHST5 ADAM7 ZNF778 EXOSC1 TLL2 IL12A ASPM CDC34 CEP295NL PNPLA1 GPRC5D IGIP SPATA31C2 P2RY2 SLC45A2 CLCA1 LAMC3 NHLRC4 ACKR5 RHCG TTR KCNJ1 C3orf85 FGL1 RBM4
SCO1 CSAG1 SCGB1A1 SIX1 TCAF2 SPAG8 IL17B ATP4B TINAG COQ10A MOS YIPF2 IL12RB1 DEPP1 NANOS2 CATSPER1 LDHAL6A
